# Dichlorvos

Organism: Homo sapiens
Source: Enrichr library LINCS L1000 Chem Pert Consensus Sigs
Set type: genes differentially expressed after treatment with a drug or compound
Resource: https://maayanlab.cloud/sigcom-lincs/#/Download

Up-regulated or higher (248):
TIMP4, CYB5A, EFEMP1, POSTN, PCSK5, SPINK2, AZGP1, CPM, CHRNA1, CCL4, GUCY1A1, HOPX, MEOX2, SEC24D, INHBB, PRELID3B, KRAS, FAIM2, CXCL12, CPQ, CHCHD7, ADGRG2, SLC6A14, HSPA14, FKBP1B,
CAPN6, TRAPPC8, CA2, SMAD7, ETFA, EGR2, NXT2, DIO2, COX7A2, QKI, NRIP3, AQP9, PFKP, CSRP2, THOC7, HSD11B1, PON3, VLDLR, NRBF2, HMGCS2, MAPK6, NPR3, USP9Y, LTF, IL18,
PTGER4, RAP2A, SLC1A3, CYP2J2, LY6D, RANBP6, ALDH2, ECM2, CKS2, CKS1B, PCK1, SH3GL3, LGALS4, SRI, PMP2, SUB1, BMP7, SLC7A7, ZNF136, LGALS1, SLC2A5, ACAA1, GATM, KRT2, ADAMTS5,
ACAA2, CHI3L2, BCCIP, MRPS28, CALML5, ADIPOQ, TMEM70, MS4A4A, MREG, CPS1, KDM3A, ABCG2, SDC2, CHMP2A, ANOS1, MAP7, SCD, PYROXD1, SCRG1, ENTPD3, HSPB8, KDM5D, HSD17B2, FABP7, ACSL1,
SETMAR, TYROBP, PROM1, TMEM100, DNM1L, S100P, COL3A1, RIOK3, CCR1, ADAM12, CTSS, PPP1R3C, PPA1, PLAAT3, YTHDF1, SLC1A1, TSPYL5, HACD2, CHI3L1, DBI, RUNX3, LYN, KBTBD11, EAPP, UBL5,
TWF1, MYBPC1, IL33, CA12, SPINK5, SOX11, SNX7, DDX3Y, MBD2, NDUFB6, GSTT1, FABP5, DAAM1, PNMA2, DRAM1, PLPP3, NAA15, ELF5, CEACAM1, ARL5A, PLEK, NEBL, LZTFL1, FNDC3B, ADO,
PPA2, FHL1, LMO3, CYCS, SMPDL3A, FABP4, RPS4Y1, CCL8, ITGAM, CXCL14, MRPS16, TSPAN13, CSF2RB, LPL, ANXA10, RIDA, RGS13, TAGLN2, CALB1, PDE8B, KRT7, CTSH, NPY1R, LYPLA1, GBP1,
MARCKS, SLC30A1, ATP1A2, CTSE, CXCL13, RNF128, YWHAB, SERPINB5, IGSF6, HPGDS, PLCG2, CDO1, CCNC, PLOD2, ARPC5, SAMSN1, PCNA, HNMT, GALNT7, SLC4A4, SYNM, NNMT, IL17RB, FSD1, EIF1AY,
AQP4, MFAP5, C1QTNF3, S100A10, EN1, PPP1R16B, DHDDS, LGR4, ADM, NCAM1, EDN3, WDR41, ACKR3, CCL18, TPD52L1, C1QB, IL1R2, CFAP20, ST3GAL5, GPR37, GABRP, AQP1, SORBS1, SLN, PGRMC2,
BAALC, PCDH9, JAM2, SLC39A14, LIMK2, PTPRE, GGH, PDZK1, BBOX1, ZBTB38, GFAP, HPGD, CEACAM5, ACTC1, OSBPL1A, CCND2, SLC38A1, TMEM255A, CRK, HIGD1A, EZR, TMEM45A, TENM1

Down-regulated or lower (244):
ADCY1, CUL7, MUC16, TRIB2, OGT, IGFBP2, TFPI2, LCN2, GDF15, SCMH1, LYPD1, APOBEC3B, SNAP25, MYH10, JADE3, DUSP6, MMP11, CSNK1A1, NDUFS8, SVIL, PKM, JCHAIN, CDK16, TP53, RCOR3,
KRT17, EGR1, OGA, BPHL, PFKL, TM7SF2, IL24, PCSK1N, MXRA8, MGAT4B, AGRN, AAMDC, AFF1, COL6A2, NPIPA1, NOP2, ALDH3B1, SLC7A8, FLNA, PAK1, ALDH4A1, PDLIM4, NID1, AP1G2, SCNN1A,
GAS6, DEFB1, WFDC2, ECHDC2, PLEC, IFITM1, BST2, FOXF2, MAST4, CCL20, SQSTM1, PDZK1IP1, SRRM1, CD320, WFDC1, IL7R, MSLN, FST, MAPKAPK3, PIEZO1, SPEN, NVL, GPX1, GPC3, COMT,
MGA, PIDD1, OSBPL10, HACD1, ATN1, PDGFRA, ACD, MZB1, SERPINA1, TBX2, CTBP1, SHC1, NPDC1, PRPF4, GMDS, SCGB2A1, COPS7A, CABIN1, MTA1, DHCR24, IGLL1, TCEAL9, CAMK2N1, TSPAN7, GAB2,
WT1, ADD3, CCNG1, PEG10, LTBP3, NBL1, TBL1XR1, ALDH1A3, SERPINF1, SMTN, CLEC11A, CLNS1A, UBA1, AKR1C1, UBA7, ARAF, SMC1A, MAZ, LEF1, ADARB1, CXCL1, FOLR1, KAZN, KLC1, MAMLD1,
NREP, PLXNA1, PHB2, WNT5B, NTS, DEGS1, COL4A5, MET, CLDN1, NXN, BCAM, FABP1, PLXNB2, NAXD, ISYNA1, TMT1A, TPSB2, TGFBR2, CD74, PGD, RIN3, HMGA2, STEAP1, VEGFC, CFB,
FLOT1, NPTX2, MIIP, COL16A1, PLAU, VEGFB, RNF144A, JADE2, MAP4K4, DLX2, PMEL, TBX3, SIRT3, KLK10, PBX3, MDK, MAL, NPEPL1, DCBLD2, PI3, ASRGL1, JRKL, TSPAN4, DUSP22, BEX3,
NAV3, ELN, STC1, SLC35E2B, IGHMBP2, LGALS3BP, MED15, CAPN1, JARID2, CALD1, EPHX1, NDUFV1, MAGED1, KDM6A, ODC1, NUMA1, NEO1, HSPA8, COL6A1, MEIS2, APOA2, CD9, ALB, FAM111A, PCOLCE,
IRF5, HMGA1, ZRSR2, RAD51AP1, TPSAB1, AKR1C3, PLAT, C1RL, LAMC2, AEBP1, SELENOP, LAPTM4B, CRISP3, COL18A1, CRISPLD2, IL6ST, AFP, TSC22D1, TTC3, NQO1, LTBP1, ADAMTS1, CLDN10, SYT1, NPTX1,
IRS2, EPCAM, QPRT, CASP1, PDGFC, CCNB2, AUTS2, PAAF1, CXCL8, CHMP6, CTBP2, AHSG, NBPF10, SERPINH1, CHN2, ENO2, ABCC4, OGDHL, CARMIL1
